Organism: Homo sapiens
Source: Enrichr library Old CMAP
Set type: genes differentially expressed after treatment with a drug or compound
Resource: http://www.broadinstitute.org/cmap/

Up-regulated or higher (100):
ADGRB1 ALDOB AMPD1 ANGEL2 ATP6V0A2 BEND5 BRF1 BTN3A1 CACNB1 CADPS2 CALML3 CAMSAP2 CDC42BPA CDK10 CEACAM6 CIZ1 CLDN7 CXCR3 DAB2 DDR1 DLG3 DNAH17 DOCK5 EDRF1 ELAVL2
EPB41L4B FAM86C1P FBXL2 FXYD6 GLI3 GLRB GPR153 GRIP2 GRM1 GTF2A1 GUCY1B2 HAND1 HLA-DRB1 HOXA1 HSPB8 HTR1F IL11 IL22RA1 INHBA JAM2 KCNH6 KEL KHK KIR2DL5A LHPP
LOC100287927 LOC157562 LOC282997 LOC441453 MAST2 MEG3 MS4A1 MTA2 MYH4 N4BP2L1 NAB2 NCAPH2 NCR2 NEURL1 NIPAL3 NNAT NR6A1 NRG1 OR10H1 PDE8B PELO PIK3R4 PLEC PNPLA4 PTCH2
RAB11B RB1 RPGRIP1L SEMA4G SERPINB9 SLAMF7 SLC1A3 SLC24A1 SLC2A4 SMTN SPTB SRPK2 ST7L ST8SIA4 SYDE1 TACC1 TAOK2 TBX6 THBS1 TONSL TPD52L1 UCP1 ZC3H7B ZNF286A ZNF41

Down-regulated or lower (100):
TRMU, PRICKLE3, NLRX1, PLP1, RAP1GAP2, DDN, SHPK, SLC15A3, NUPR1, MICAL3, ETV4, ZNF76, VSIG10, GIPC1, CCDC9, KCNMB1, STAP1, APOL6, PARG, RAB11FIP5, TRAF1, GRPR, CTAGE9, GPATCH3, YY2,
LOC171220, ZNF668, RABL3, TBC1D19, TWSG1, TCTN1, ACOX2, NXPE3, ADGRE2, USP6NL, BATF, RAB33A, PCDHGA10, CBX7, DECR2, SCAMP5, UNC13B, STX11, TESK1, MTERF4, DGCR11, EPHB6, EIF5A2, SLC4A2, WNT16,
CLCF1, CLEC2D, AFDN-DT, FGGY, CHRNA9, SPAG4, HEMK2, SLC5A5, SLC22A5, ZNF175, H2AC14, RABL6, CD300C, SV2A, PRR7, DGAT1, SALL2, ATP8B2, LZTS3, SLC3A1, TICAM1, TIAM2, PDLIM2, RAB3IL1, ANKRD2,
FLJ00049, SLC8B1, FOSB, OR7E47P, INA, XDH, PLCD1, PLA2G7, TPST2, LIMS2, OLAH, MED9, CTRL, CPTP, RNF144A, PGGT1B, CDKN2D, PDZD7, TRAF2, INF2, MINDY3, EXD3, OCEL1, ADGRG2, IFIT2

Gene list: sulfachlorpyridazine-2191
